Organism: Homo sapiens
Source: Enrichr library LINCS L1000 Chem Pert
Set type: genes differentially expressed after treatment with a drug or compound
Resource: https://clue.io/

Up-regulated or higher (15):
ARHGAP28, ATN1, BATF, CA12, CHRDL1, CIZ1, CLTA, DSG2, ETV2, GAPDH, GNB5, HTR5A, ITGA2B, NAXD, NOTCH1

Down-regulated or lower (6):
AFF1 CACNA1I CAPRIN2 GOLGA2 NET1 SRC

Gene list: CPC001 VCAP 6H-y 134-10.0
